# Silodosin

Organism: Homo sapiens
Source: Enrichr library Proteomics Drug Atlas 2023
Set type: proteins whose abundance changes after treatment with a compound
Resource: https://www.nature.com/articles/s41587-022-01539-0

Up-regulated or higher (145):
- MBOAT2 (membrane bound glycerophospholipid O-acyltransferase 2)
- CEP89 (centrosomal protein 89)
- EPDR1 (ependymin related 1)
- CALB2 (calbindin 2)
- KRIT1 (KRIT1 ankyrin repeat containing)
- TRAIP (TRAF interacting protein)
- FBLIM1 (filamin binding LIM protein 1)
- UBQLN2 (ubiquilin 2)
- NFYA (nuclear transcription factor Y subunit alpha)
- HCFC2 (host cell factor C2)
- SOX6 (SRY-box transcription factor 6)
- TMEM179B (transmembrane protein 179B)
- UQCRH (ubiquinol-cytochrome c reductase hinge protein)
- PMF1 (polyamine modulated factor 1)
- NDFIP1 (Nedd4 family interacting protein 1)
- HMCES (5-hydroxymethylcytosine binding, ES cell specific)
- HTD2 (hydroxyacyl-thioester dehydratase type 2)
- ADGRF1 (adhesion G protein-coupled receptor F1)
- SPTBN5 (spectrin beta, non-erythrocytic 5)
- AGTPBP1 (ATP/GTP binding carboxypeptidase 1)
- H3C1 (H3 clustered histone 1)
- LIME1 (Lck interacting transmembrane adaptor 1)
- CDK18 (cyclin dependent kinase 18)
- H1-2 (H1.2 linker histone, cluster member)
- SON (SON DNA and RNA binding protein)
- PDLIM3 (PDZ and LIM domain 3)
- BLOC1S5 (biogenesis of lysosomal organelles complex 1 subunit 5)
- ELF4 (E74 like ETS transcription factor 4)
- DENND5A (DENN domain containing 5A)
- FRK (fyn related Src family tyrosine kinase)
- PCNX3 (pecanex 3)
- PPP1R2B (PPP1R2 family member B)
- MVB12B (multivesicular body subunit 12B)
- GLI4 (GLI family zinc finger 4)
- ZNF449 (zinc finger protein 449)
- SKIL (SKI like proto-oncogene)
- LGALS3 (galectin 3)
- H1-0 (H1.0 linker histone)
- CDC26 (cell division cycle 26)
- PPARD (peroxisome proliferator activated receptor delta)
- RNF7 (ring finger protein 7)
- RPLP1 (ribosomal protein lateral stalk subunit P1)
- LANCL3 (LanC like family member 3)
- PRR5 (proline rich 5)
- RFNG (RFNG O-fucosylpeptide 3-beta-N-acetylglucosaminyltransferase)
- DNM1 (dynamin 1)
- FAM161A (FAM161 centrosomal protein A)
- RPL23A (ribosomal protein L23a)
- SH3BGRL2 (SH3 domain binding glutamate rich protein like 2)
- GCNT1 (glucosaminyl (N-acetyl) transferase 1)
- ARHGEF19 (Rho guanine nucleotide exchange factor 19)
- DOHH (deoxyhypusine hydroxylase)
- RNF2 (ring finger protein 2)
- ENTPD2 (ectonucleoside triphosphate diphosphohydrolase 2)
- ZNF275 (zinc finger protein 275)
- FOXP1 (forkhead box P1)
- RPL31 (ribosomal protein L31)
- SEZ6L2 (seizure related 6 homolog like 2)
- CTSV (cathepsin V)
- RBM41 (RNA binding motif protein 41)
- BTBD7 (BTB domain containing 7)
- R3HDM4 (R3H domain containing 4)
- NAA38 (N-alpha-acetyltransferase 38, NatC auxiliary subunit)
- IMMT (inner membrane mitochondrial protein)
- FKBP2 (FKBP prolyl isomerase 2)
- PLEKHG2 (pleckstrin homology and RhoGEF domain containing G2)
- PSEN2 (presenilin 2)
- UBQLN1 (ubiquilin 1)
- DBF4 (DBF4-CDC7 kinase regulatory subunit)
- DCTN2 (dynactin subunit 2)
- YAP1 (Yes1 associated transcriptional regulator)
- ARHGDIB (Rho GDP dissociation inhibitor beta)
- METAP2 (methionyl aminopeptidase 2)
- ZNF516 (zinc finger protein 516)
- CYB561 (cytochrome b561)
- TPM4 (tropomyosin 4)
- CIB1 (calcium and integrin binding 1)
- TMEM168 (transmembrane protein 168)
- KHSRP (KH-type splicing regulatory protein)
- DOCK3 (dedicator of cytokinesis 3)
- ZNF280B (zinc finger protein 280B)
- MCFD2 (multiple coagulation factor deficiency 2, ER cargo receptor complex subunit)
- RPE (ribulose-5-phosphate-3-epimerase)
- ZNF91 (zinc finger protein 91)
- CYB5A (cytochrome b5 type A)
- BID (BH3 interacting domain death agonist)
- RAC1 (Rac family small GTPase 1)
- WDR24 (WD repeat domain 24)
- IL17RB (interleukin 17 receptor B)
- MAPRE3 (microtubule associated protein RP/EB family member 3)
- NHP2 (NHP2 ribonucleoprotein)
- CAPN6 (calpain 6)
- SERF2 (small EDRK-rich factor 2)
- DCDC1 (doublecortin domain containing 1)
- EYS (EGF-like photoreceptor maintenance factor)
- TNNC2 (troponin C2, fast skeletal type)
- IGFBP6 (insulin like growth factor binding protein 6)
- H1-3 (H1.3 linker histone, cluster member)
- MANEA (mannosidase endo-alpha)
- TINAGL1 (tubulointerstitial nephritis antigen like 1)
- HGH1 (HGH1 cochaperone)
- DERPC (DERPC proline and glycine rich nuclear protein)
- MYL6 (myosin light chain 6)
- STARD4 (StAR related lipid transfer domain containing 4)
- ARHGAP44 (Rho GTPase activating protein 44)
- VWA5A (von Willebrand factor A domain containing 5A)
- DCBLD1 (discoidin, CUB and LCCL domain containing 1)
- NENF (neudesin neurotrophic factor)
- IGFN1 (immunoglobulin like and fibronectin type III domain containing 1)
- TIGD2 (tigger transposable element derived 2)
- PEX19 (peroxisomal biogenesis factor 19)
- FANCF (FA complementation group F)
- ERICH5 (glutamate rich 5)
- DST (dystonin)
- PDE4DIP (phosphodiesterase 4D interacting protein)
- CCDC112 (coiled-coil domain containing 112)
- MAP3K5 (mitogen-activated protein kinase kinase kinase 5)
- KIAA0753 (KIAA0753)
- CLN3 (CLN3 lysosomal/endosomal transmembrane protein, battenin)
- ATP6V1F (ATPase H+ transporting V1 subunit F)
- TMEM101 (transmembrane protein 101)
- PCLO (piccolo presynaptic cytomatrix protein)
- MYOM3 (myomesin 3)
- PEMT (phosphatidylethanolamine N-methyltransferase)
- FN1 (fibronectin 1)
- KCTD18 (potassium channel tetramerization domain containing 18)
- PJA1 (praja ring finger ubiquitin ligase 1)
- LRIG2 (leucine rich repeats and immunoglobulin like domains 2)
- ZNF805 (zinc finger protein 805)
- TNXB (tenascin XB)
- KIAA1191 (KIAA1191)
- ZNF503 (zinc finger protein 503)
- GRAMD2B (GRAM domain containing 2B)
- CSTF2 (cleavage stimulation factor subunit 2)
- EIF4E2 (eukaryotic translation initiation factor 4E family member 2)
- ENO1 (enolase 1)
- KIAA0586 (KIAA0586)
- METTL4 (methyltransferase 4, N6-adenosine)
- ALK (ALK receptor tyrosine kinase)
- ZNF490 (zinc finger protein 490)
- RAB19 (RAB19, member RAS oncogene family)
- ZNF296 (zinc finger protein 296)
- GGT1 (gamma-glutamyltransferase 1)
- ZFP90 (ZFP90 zinc finger protein)
- RNFT2 (ring finger protein, transmembrane 2)

Down-regulated or lower (145):
AASDH ABHD17C ABHD18 ACTBL2 ARHGAP23 ARHGEF35 ARL5A ATMIN AZGP1 B4GALT4 BBS9 BCL2L12 BCOR BLOC1S2 CBX7 CCDC110 CCDC97 CCNDBP1 CDC25B CDKN1A CFAP410 CNST CPE CPEB2 CREG1
CSNK1G1 CYP4V2 DEAF1 DESI1 DLG1 DNAH12 DNAJA3 DRC4 DUS4L E2F2 ENTPD7 FAM171B FLNA FLNB FSTL1 GEMIN7 GLRX5 GPATCH3 GSTK1 GSTZ1 HAL HBA1 HDHD5 HELQ HEMK2
HERC3 HFE HOXA7 HSPA8 IFITM3 IFNAR1 IPMK ITGB2 LIAS LRRC58 LYST LZTS1 MED22 MIMS2 MPZL2 MROH6 MSANTD3 MSH5 MTF1 MUC16 MYL3 NAV2 NECAB3 NFE2L1 NFKBIE
NGFR NMU NOL3 NPHP1 ODC1 OPHN1 ORMDL1 OVCA2 PACRGL PCSK5 PDE3B PIGL PIGW PIGX POC1B PRDM16 PRR36 PSMB9 PUM1 PXMP4 RAB36 RAB5IF RBM4B RGN RGS19
RMDN2 RNF126 RNF169 RNF187 RPUSD1 RUFY3 SBSN SCD SEC61B SELENOW SEMA3A SHPRH SLC16A6 SLC6A8 SNTA1 SP4 SPCS1 SRRD STOML1 SULF2 SZT2 TBX3 TCEA2 TCEA3 TMCO1
TMEM160 TNFRSF1A TP73 TRIM7 TSNARE1 TTYH3 TYK2 VMA21 VWA1 XBP1 XDH YIPF1 ZBTB45 ZDHHC9 ZFHX4 ZNF385B ZNF394 ZNF746 ZNF787 ZSCAN25
